GSE133516_0_v_7_kat7_human
Homo sapiens, Harmonizome dataset RummaGEO Gene Perturbation Signatures

rna molm13 ctrl d5 cell line wildtype days knockout day5 human vs rna molm13 kat7aid cell line human (RummaGEO, )

Study: GSE133516
Link: https://rummageo.com/term-search?q=GSE133516
Set type: gene perturbation
Association: gene-gene perturbation associations by differential expression of genes across RNA-seq samples from NCBI GEO
Measurement: gene expression by RNA-seq

Decreased expression (47):
AP5B1, ATP9A, BRAF, BRWD3, BTBD9, CD82, CDIP1, CXCL14, DDX60L, FAM110B, FCHSD2, HDAC4, HELZ, KIF3C, MAP3K1, MED16, MMAB, MVB12B, MYO7A, NCAPD2, NCKAP1L, NCLN, PCDH9, PEX26, PKP4,
PLEKHM3, PPFIBP1, PPP2R5D, RAB11FIP4, RET, RHOBTB3, RPAP1, RTL8B, SAPCD2, SLAMF8, SLC25A23, TENM3, THRA, TNFRSF8, TNS3, TRAF7, UBL4A, UBR2, WDTC1, XRN1, ZEB2, ZNF106
